NTSR1 knockdown 96h MCF7
Homo sapiens, Enrichr library L1000 Kinase and GPCR Perturbations

Set type: genes differentially expressed after knockdown, knockout, mutation or overexpression of the named gene
Resource: https://clue.io/

Up-regulated or higher (300):
AAGAB, ABCA6, ABHD18, ACKR5, ACTR5, ADCY7, ADD2, AHCTF1, ALDH1L1, AMELX, ANAPC2, APOE, ARFIP1, ARFRP1, ARHGAP12, ARHGAP4, ARHGEF5, ARNT, ASAP1-IT1, ATF6B, ATP6AP2, AVPR1B, BAHCC1, BATF, BBIP1,
BCS1L, BICDL1, BLVRB, BRINP2, BTNL3, C10orf88, C11ORF48, C3orf36, CBFA2T3, CCDC40, CCDC57, CCDC90B, CDH11, CDK7, CELF1, CEP290, CEP350, CEP43, CERS2, CFL1, CHD9, CHP2, CHPF, CHRM3, CHRND,
CLDN16, CNMD, CNNM2, COPB1, COX10, CSF3, CTAGE9, CXCL2, CYP17A1, CYP19A1, DCTN1, DDB1, DHODH, DHRS7B, DHX29, DNAH9, DNAJC24, DNAJC28, DNAJC7, DNPEP, DUSP4, E2F3, EEF1G, EIF3F, EIF3M,
EN1, ERCC8, F9, FAAP100, FAM106A, FAM120A, FBXO22, FBXO9, FBXW4P1, FGF1, FOCAD, FOXB1, FOXH1, GAK, GALK2, GAMT, GCC2, GFOD1, GFRA1, GID8, GJA9, GMDS, GMFG, GNL3, GSPT1,
H2BC17, HDLBP, HEPH, HES2, HOXA6, HOXD12, HS3ST3B1, IFFO1, IL6, ING4, JADE1, KCNJ6, KCNK2, KCNK5, KLF12, KLHL21, LCMT2, LDLRAD4, LINC00260, LINC03124, LOC400084, LOC730227, LRP5L, LRRC3, LUC7L2,
LUM, LZTS1, MAMLD1, MAP2K5, MARCO, MBTD1, MCM3AP-AS1, MCTP1, MED15, MEIS3P1, MGC2889, MIEF1, MMP27, MRPL20, MRPS11, MRPS15, MTAP, MYCBP, MYEF2, NACA2, NACA4P, NARS2, NAT9, NCKIPSD, NDST2,
NDUFAF1, NDUFB1, NECAB2, NECAB3, NEK4, NEURL1, NFIC, NFX1, NKX3-1, NLE1, NME3, NPEPL1, NUCB2, OAZ1, OR2B6, OR7E24, OVOL2, PAXBP1, PCIF1, PCM1, PDHB, PDHX, PDPN, PEX16, PFDN6,
PHF21A, PIWIL2, POLA1, POM121, PPIB, PPP1R12A, PRDM4, PRMT8, PRPF18, PRPS1, PSMD9, PUM2, QSER1, RAD17, RASSF4, RBM12B, RBX1, REPS1, RNF113A, RNF43, RPL13A, RPL23, RPL23A, RPL24, RPL27,
RPL3, RPL30, RPL32, RPL35A, RPL39, RPL7, RPL7A, RPP30, RPS13, RPS15, RPS19, RPS23, RPS4X, RPS5, RPS8, SCCPDH, SDHD, SDR39U1, SEMA6A, SEPTIN4, SH2B1, SH3PXD2A, SHMT1, SHQ1, SIK3,
SIL1, SIRPB1, SKIC8, SLC24A1, SLC25A28, SLC38A10, SLC38A12, SLC49A3, SLC68A1, SLC9A8, SMC5, SMIM14, SNAPC3, SNAPC5, SNHG32, SNRNP27, SNTG2, SNX1, SOD1, SPHK2, SPP1, SPRY4, SPTBN2, SSH1, ST8SIA3,
STAM, SUZ12P1, SYNGR4, SYNRG, TAS2R9, TBC1D22A, TCAF1, TCF12, TFB1M, TICAM1, TMEM121, TMEM222, TMEM38B, TMEM94, TMUB2, TNFAIP1, TNK2, TP53BP1, TPT1, TRABD, TRAPPC2L, TRPM6, TSLIG3A, TTC12, TULP4,
UBC, UBR4, UBXN7, UFL1, UNC119, USP7, UTP14A, UTP6, VPS37A, VPS53, WDR55, WNK1, XRCC6, XYLB, YBX1, ZDHHC17, ZFHX2, ZNF302, ZNF33B, ZNF37BP, ZNF480, ZNF518A, ZNF692, ZNF76, ZSCAN26

Down-regulated or lower (300):
ABT1, ACOT11, ACTN3, ADAM30, ADAP1, ADCY10, ADGRB2, ADRA1D, AGAP2, AGK, AIRE, AKAP6, ALS2CL, ALX4, ANGPTL4, ANP32A, AP2A2, ARAF, ARHGEF3, BCL2L11, BRAP, BRS3, BTBD2, C1orf174, CA5A,
CACNG2, CACNG5, CAMK2A, CARM1, CBFB, CCAR2, CCKAR, CD6, CDX4, CENPO, CEP250, CHAF1A, CKMT2, CLN5, CNGB1, COL2A1, COL9A1, CPS1-IT1, CRACDL, CRNKL1, CRYGC, CXXC4, CYLC2, CYP2D6, CYP2U1,
DARS2, DCUN1D4, DDHD2, DESI2, DGKQ, DHRS7, DHX30, DLX6, DMPK, DNAJB5, DNAJC4, DNTT, DOCK10, DOHH, DPYSL4, DSCC1, DTX3, DUSP26, EFCAB14, EGLN1, EHMT1, EIF2AK2, ELK4, EPM2AIP1, EPO,
FADS2, FAM182A, FANCA, FEV, FOLH1, FOSL1, FOXP3, FOXRED2, FZR1, GABARAPL3, GAS2L1, GATAD1, GIT2, GLE1, GLP2R, GNAT1, GOLGA1, GP6, GRAP, GSTM4, GTF2A1, HEYL, HLA-DOA, HMGA2, HOXB8,
HOXD10, HRH2, HSD17B1, HSD3B1, HTR1A, ICAM5, ICOSLG, IFT22, IL21, ILRUN, INTS7, ITGAE, KANSL3, KCNC4, KCNE1, KCNH6, KCNJ5, KCNV1, KIF15, KIF25, KIF4A, KLF17P1, KLK13, KNOP1, KPNA1,
KRTAP1-3, KRTAP9-9, LIM2, LIN7B, LMAN2, LOC100093698, LOC100129648, LOC100507284, LOC157627, LPAR1, LRTM1, LTA, LTBP3, MAGEA10, MAP2K7, MAP7D3, MASP1, MAST1, MATK, MBD1, MBD3, MBOAT7, ME2, MEAK7, MED16,
METTL2B, MEX3D, MGAT4B, MIR600HG, MST1L, MTMR7, MTNAP1, MUC3A, MYH3, NACAD, NAG18, NCAPH2, NDUFB7, NF1, NFE2L2, NHLH1, NHLH2, NOL3, NOL4, NOL9, NPDC1, NR2C1, NUDT7, OGFOD1, OPRD1,
OR2S2, PACSIN3, PAIP1, PAK3, PAMR1, PAX2, PBOV1, PCDHA10, PCDHGB5, PCID2, PCSK2, PCYT1B, PDIA6, PHLDA1, PILRA, PIP5K1C, PLEKHG6, PLEKHM2, POLR2D, PON3, POU3F4, PPARD, PPEF2, PPIL6, PPP2R3C,
PPP2R5A, PREB, PRKAB1, PRKACG, PRKCA, PRPS1L1, PRRG4, PRSS3, PSPN, PSRC1, PTPN22, PTPRN, PTPRS, QTMAN, RAB11B, RAB35, RAG1, RB1, RBBP9, RCE1, RDH5, RFPL2, RGS3, RHBDL1, RNF216,
RNF24, RPH3A, RPRD1A, RTEL1, RUFY1, RWDD2B, SARDH, SEPTIN11, SERPINE1, SGCA, SGTA, SH2D1A, SH3GL1, SIGLEC8, SIX5, SLC19A4P, SLC22A13, SLC2A9, SLC52A1, SLC52A2, SLC5A2, SLC6A2, SLC8A1, SMARCC1, SMARCD2,
SNTB2, SPAM1, SPATA31C2, SPIN2A, SRC, SRI, SSTR4, ST18, STIP1, STK16, STMN4, SUMO1, SUPT7L, SVIL, SYN1, TBC1D13, TELO2, TFR2, TM6SF1, TMEM151B, TMEM156, TMEM184C, TMEM35A, TNFRSF9, TNFSF14,
TOP3A, TOR1AIP1, TOR4A, TP53AIP1, TRIB2, TRPC6, TUG1, UCP1, USP21, VAMP7, WDR4, WDR70, WTAP, YBX2, YIF1B, YWHAH-AS1, YY2, ZBTB38, ZBTB7A, ZNF157, ZNF221, ZNF3, ZNF510, ZNF771, ZYX
